Organism: Homo sapiens
Source: Enrichr library LINCS L1000 Chem Pert
Set type: genes differentially expressed after treatment with a drug or compound
Resource: https://clue.io/

Up-regulated or higher (97):
ZC3H7B NEU2 POGLUT2 TCP11L1 NPR1 APOBEC3A KCNMA1 AP1S1 CNPY2 JPT2 PLCE1 CCNA2 CA4 ATF1 IL17RC SNCA GTPBP8 AOX1 NRG1 PUS7L HUS1 KCNN4 VPS26C CLEC1B ADH5
CAPN9 HNRNPH3 CEP290 ENDOU CRIM1 IL1R2 CYP1A2 ACTL7A GRIK1 ITPR1 OR2B2 PTPRC MTMR1 PRDX4 ALDH9A1 IDUA HDAC6 TCF21 CDC14B CPD ATP8B2 ALDOA TBX10 P2RY2 L1CAM
RELB DNAJB2 IL27RA NQO2 REEP5 ARHGAP19 BCL7C KDM8 CLEC4A GRK6 CAPG APOE IMP4 HIC2 NOS3 KDM4A ADAR BCL6 HUNK BEX4 UGT8 AKAP13 FEZ2 DNMT1 ADRA2B
SRCAP FOXC2 RTN3 SEC63 CEBPD ZWINT ENTREP3 SHC1 IPO7 CAPRIN1 AAK1 LEPR KIF22 CROCCP3 CCDC144A STX1A PRR14 H2BC8 CLCNKB BABAM2 ARHGAP22 TXNRD1

Down-regulated or lower (92):
ZC2HC1C, DNASE1L1, COG7, BCL2L1, HMGCS1, FOLR2, ADAMTSL3, ADH7, FBN1, TPD52L2, ALOX12, AMH, MYO1F, SH3BP5, HLA-DMA, ALAD, EED, DPY19L2P2, GMIP, GNB3, DUS2, GFI1B, CASP3, DSN1, IFNA2,
TSPAN6, ANXA2, H2AC11, AP1M2, CADM4, FERMT2, FOLH1, CDK5RAP3, SMYD3, GRN, ALOX12B, PSME2, FCAR, TRIM2, TIMM17B, OXCT1, SMC4, PLEKHM1, CSRNP2, C6orf62, SACK1E, HMGCR, CDC34, CAPRIN2, APC2,
HOXA5, GTF2A1, GUCY1A2, ARID4B, DAXX, ANKHD1, GNAS, HRH4, TXNL4B, EIF4EBP1, ADAM5, LSR, DEGS1, CHI3L1, FOXO1, ARHGAP25, CBS, GTF2H4, ABCD3, HLTF, GPRC5B, P4HTM, BOP1, COASY, GIP,
PCM1, GABRG2, CFLAR, EXOSC4, DDX19A, ESS2, ASB1, BTC, MICALL1, FPR1, SPX, JMJD6, FGFR2, DYNLT3, CIAO3, STAT5B, HNRNPL

Gene list: CPC014 PC3 24H-BRD-A75931230-10.0
